Organism: Homo sapiens
Source: Enrichr library LINCS L1000 Chem Pert
Set type: genes differentially expressed after treatment with a drug or compound
Resource: https://clue.io/

Up-regulated or higher (63):
- TAF6 (TATA-box binding protein associated factor 6)
- CDKN1B (cyclin dependent kinase inhibitor 1B)
- ALDH18A1 (aldehyde dehydrogenase 18 family member A1)
- IL17RB (interleukin 17 receptor B)
- ABCC5 (ATP binding cassette subfamily C member 5)
- PXMP2 (peroxisomal membrane protein 2)
- PHC1 (polyhomeotic homolog 1)
- KDM4A (lysine demethylase 4A)
- TALDO1 (transaldolase 1)
- MPP3 (MAGUK p55 scaffold protein 3)
- KNG1 (kininogen 1)
- NOS2 (nitric oxide synthase 2)
- ACAA2 (acetyl-CoA acyltransferase 2)
- CLOCK (clock circadian regulator)
- HNRNPA3 (heterogeneous nuclear ribonucleoprotein A3)
- TANC2 (tetratricopeptide repeat, ankyrin repeat and coiled-coil containing 2)
- HUS1 (HUS1 checkpoint clamp component)
- APAF1 (apoptotic peptidase activating factor 1)
- HMGA2 (high mobility group AT-hook 2)
- COL4A3 (collagen type IV alpha 3 chain)
- BICD2 (BICD cargo adaptor 2)
- PRKCI (protein kinase C iota)
- CCND1 (cyclin D1)
- CDC42EP4 (CDC42 effector protein 4)
- PTPN21 (protein tyrosine phosphatase non-receptor type 21)
- TM4SF1 (transmembrane 4 L six family member 1)
- LAMA1 (laminin subunit alpha 1)
- EXT1 (exostosin glycosyltransferase 1)
- HAVCR1 (hepatitis A virus cellular receptor 1)
- IGHM (immunoglobulin heavy constant mu)
- RB1 (RB transcriptional corepressor 1)
- MRPL15 (mitochondrial ribosomal protein L15)
- IGF1R (insulin like growth factor 1 receptor)
- ANAPC5 (anaphase promoting complex subunit 5)
- CHM (CHM Rab escort protein)
- SNHG20 (small nucleolar RNA host gene 20)
- COPZ1 (coat protein complex I subunit zeta 1)
- OR10J1 (olfactory receptor family 10 subfamily J member 1)
- CAD (carbamoyl-phosphate synthetase 2, aspartate transcarbamylase, and dihydroorotase)
- TAPBPL (TAP binding protein like)
- RPA1 (replication protein A1)
- WASHC3 (WASH complex subunit 3)
- CES2 (carboxylesterase 2)
- NPEPL1 (aminopeptidase like 1)
- ALDOA (aldolase, fructose-bisphosphate A)
- TCF12 (transcription factor 12)
- MVB12B (multivesicular body subunit 12B)
- DHX38 (DEAH-box helicase 38)
- ADGRG1 (adhesion G protein-coupled receptor G1)
- UBR7 (ubiquitin protein ligase E3 component n-recognin 7)
- RREB1 (ras responsive element binding protein 1)
- DTNA (dystrobrevin alpha)
- HYAL4 (hyaluronidase 4)
- ATP8B2 (ATPase phospholipid transporting 8B2)
- IER3IP1 (immediate early response 3 interacting protein 1)
- HACL2 (2-hydroxyacyl-CoA lyase 2)
- ARID4B (AT-rich interaction domain 4B)
- CEP104 (centrosomal protein 104)
- AQP7 (aquaporin 7)
- PATJ (PATJ crumbs cell polarity complex component)
- REEP4 (receptor accessory protein 4)
- PKLR (pyruvate kinase L/R)
- LIMK2 (LIM domain kinase 2)

Down-regulated or lower (42):
- AAK1 (AP2 associated kinase 1)
- ADAM3A (ADAM metallopeptidase domain 3A (pseudogene))
- AKT3 (AKT serine/threonine kinase 3)
- APOC4 (apolipoprotein C4)
- APOD (apolipoprotein D)
- ARID1A (AT-rich interaction domain 1A)
- ASCL1 (achaete-scute family bHLH transcription factor 1)
- ASGR2 (asialoglycoprotein receptor 2)
- ASH1L (ASH1 like histone lysine methyltransferase)
- ATF4 (activating transcription factor 4)
- ATP2A2 (ATPase sarcoplasmic/endoplasmic reticulum Ca2+ transporting 2)
- ATP2A3 (ATPase sarcoplasmic/endoplasmic reticulum Ca2+ transporting 3)
- ATP2B1 (ATPase plasma membrane Ca2+ transporting 1)
- ATP5ME (ATP synthase membrane subunit e)
- BAHD1 (bromo adjacent homology domain containing 1)
- BHMT2 (betaine--homocysteine S-methyltransferase 2)
- BRCA2 (BRCA2 DNA repair associated)
- C6orf62 (chromosome 6 open reading frame 62)
- CACNB1 (calcium voltage-gated channel auxiliary subunit beta 1)
- CCL5 (C-C motif chemokine ligand 5)
- CDHR1 (cadherin related family member 1)
- CEP135 (centrosomal protein 135)
- CEP83 (centrosomal protein 83)
- CLSTN1 (calsyntenin 1)
- COPZ2 (coat protein complex I subunit zeta 2)
- DGKE (diacylglycerol kinase epsilon)
- DNTTIP2 (deoxynucleotidyltransferase terminal interacting protein 2)
- DPM2 (dolichyl-phosphate mannosyltransferase subunit 2, regulatory)
- DPY19L1 (dpy-19 like C-mannosyltransferase 1)
- EHMT1 (euchromatic histone lysine methyltransferase 1)
- EIF4B (eukaryotic translation initiation factor 4B)
- EMX1 (empty spiracles homeobox 1)
- EVA1B (eva-1 homolog B)
- GAPDH (glyceraldehyde-3-phosphate dehydrogenase)
- GFAP (glial fibrillary acidic protein)
- GNG5 (G protein subunit gamma 5)
- GTF2E2 (general transcription factor IIE subunit 2)
- IGFBP1 (insulin like growth factor binding protein 1)
- IQGAP1 (IQ motif containing GTPase activating protein 1)
- NOP14-AS1 (NOP14 antisense RNA 1)
- RAB27A (RAB27A, member RAS oncogene family)
- UBE2J1 (ubiquitin conjugating enzyme E2 J1)

Set: CPC019 HEPG2 6H-BRD-K16118047-10.0
